Gene list: DLD
Species: Homo sapiens
Database: Harmonizome dataset CM4AI KOLF21J CRISPRi Gene Perturbation Atlas
Description: dihydrolipoamide dehydrogenase. This gene encodes a member of the class-I pyridine nucleotide-disulfide oxidoreductase family. The encoded protein has been identified as a moonlighting protein based on its ability to perform mechanistically distinct functions. In homodimeric form, the encoded protein functions as a dehydrogenase and is found in several multi-enzyme complexes that regulate energy metabolism. However, as a monomer, this protein can function as a protease. Mutations in this gene have been identified in patients with E3-deficient maple syrup urine disease and lipoamide dehydrogenase deficiency. Alternative splicing results in multiple transcript variants. [provided by RefSeq, Jan 2014] (NCBI Entrez Gene Database, 1738)
Set type: gene perturbation
Association: gene-gene perturbation associations by differential expression of gene A following perturbation of gene B
Measurement: gene expression by RNA-seq

Increased expression (247):
DNAH10, NEBL, PSCA, DPH1, ZNF446, AGAP2, IQSEC3, CDKL4, VSTM1, ADCY7, PCDHA13, TNFRSF19, CX3CL1, BTNL9, ZCCHC12, TIGD2, SMC1B, THAP10, SPON2, IQCN, FYB2, MATCAP2, NTNG2, BHMT, RASSF6,
BEST1, ZNF471, TNFRSF13C, AIFM3, UCP1, PROB1, KCNJ8, UCP3, SERPINE1, HCRTR1, CCNB2, WNT3A, PDIA2, IQCJ, ZEB2, ZBTB42, OR10A2, SH2D6, DUSP10, KCNJ9, KCNE2, HIPK4, SPINK13, BRICD5, C1S,
PRDM12, SLC39A12, OR4D9, RPEL1, KIAA2012, PTGER4, BSX, PAX3, CACNA1F, RPLP0, ASB10, NEU4, WLS, TMC2, GPR22, CA7, GYS2, SHISAL2A, ACSL5, RPSA, CD70, CLEC6A, CSP2, LGSN, SHC4,
OPN5, VCX3A, CYP2C8, APOBEC3A, ZNF225, GARIN6, RNF227, PLAAT2, RIGI, ANGPTL8, NFIX, RAG1, BNC1, SPI1, ZFP3, GMPR, UPK3B, KLRC2, THPO, CD96, KIRREL2, RENBP, MAP3K7CL, AKAP14, SLC46A2,
WEE2, PCDHA5, OASL, SPDYE17, FAM186B, ARHGEF38, SH3TC2, SP140, CCDC17, DMP1, CIROZ, RPS12, OR52A5, ITIH4, MFSD6L, PDE2A, HSPA1L, ADAM7, CLEC4G, CYS1, ANKFN1, MUC13, P2RX1, CRYBB2, ZDHHC11B,
PMP2, TFAP2E, TMEM132E, TSNAXIP1, NIM1K, CNTF, FATE1, LYG1, ZEB1, ZNF843, LRRC19, MSMP, KCP, DKK1, RPL18A, OR52N5, MZB1, DMRTB1, CFP, GLDN, C1orf105, EPHA5, CPXM1, MYH7B, CSF1R,
LGALS14, LGALS12, SLC25A31, NKX6-2, UFSP1, ALOX15B, PRR29, SCIN, CAMK1G, PRSS27, DEFB134, TLCD2, CLPSL1, SYTL3, PCDHGA11, PCDHGA12, CD8B, CYP3A43, RGPD5, CBFA2T3, MFNG, SLC22A6, GAD2, IRX4, TP53INP2,
MMRN2, R3HDML, RAMP1, NUTM2F, BLOC1S3, CYGB, LANCL3, TSC22D3, ZNF184, GRK7, TBC1D9, NGF, FUCA1, RND1, MALL, PIP4P1, PTPRR, CHN1, TMTC1, ZFP2, FBXO4, TSPAN10, AJAP1, VAMP2, DUSP8,
DTNA, VWC2, BNIP3, PTPN23, WBP1, CLPTM1L, PLAAT3, PDXP, STAT3, NSD2, CD63, ZSCAN12, RORB, MTMR10, IGF2BP2, TAF1, RPL12, WASHC4, PJVK, HSD11B1L, ITGB8, HIP1R, FAM171B, WDHD1, METTL3,
KIAA1549, KIAA0825, SPRYD7, CYB5D1, ACER3, TRIB3, LHFPL3, EEF1G, RPS11, NTNG1, USP53, ECPAS, PCSK7, DDT, MAPK12, SSBP2, SLC1A1, TBCCD1, PEX11B, MEX3A, TUT1, DOCK2

Decreased expression (175):
EEF1AKMT4, SON, SPIN3, SLC37A4, FER1L5, KCNN3, AHNAK, MSANTD7, ZNF692, IQCH, CDC42BPG, SLC38A9, ATXN2L, AGMAT, FOXO4, MSRB3, MAP4K1, AKR1E2, RFX8, SOX8, GNB3, UQCRB, UCHL1, CNOT10, PYGO1,
CHD1L, CCT6B, NOTCH2NLA, NFASC, ZNF511, ATOSA, MTLN, CBARP, ZBTB21, RCOR2, TBC1D8B, TMEM53, ZNF133, PHF23, CDADC1, ASMTL, MED12, ARHGAP28, RARS1, RRP1B, CLOCK, LRRC39, PRR11, H2BC7, ACTR3,
GGNBP2, CHMP1B, CDKL3, CKAP5, YAE1, LRRC37B, TMEM14B, TPX2, HSPA5, TUBB6, FRYL, CCL2, TMEM190, CNNM1, SULT1A2, NHLH2, TNFRSF11B, GPR20, EBNA1BP2, SPDYE12, SCARA5, PKP3, LYST, RHBDL2, NKX3-1,
LCAT, CD7, MTNR1A, COL6A6, CXCL17, HCN3, SPOCK2, RSPH14, AP5S1, EARS2, C6orf118, PPME1, MGLL, B3GALT2, ZNF616, PRLR, LMOD1, EBI3, GPRASP1, GALNT4, AGER, ZNF408, INPP5J, VPS29, TULP2,
HOGA1, ABI3, CRYBB1, C4orf51, SOST, HRC, MAP2K5-DT, EHBP1L1, TTLL9, PLD6, FBXO46, ALS2CL, PCDHGB6, HTR2B, ANG, CLSPN, ART3, PSAT1, HLA-DRB1, RBM7, MAP3K13, USP5, IMPDH1, C19orf44, PLCXD2,
SOX5, SOD2, SPIN2A, ASPNAT, TAP2, MBD3, MXD4, SLC6A15, POLR2F, NUCLEOLIN, LHFPL5, RDX, CSRNP2, TOM1, NSD1, USO1, HOMER1, KIF23, PSENEN, NTHL1, LLGL2, SUCLG2, LRRC28, ALG5, UBN2,
PARD6G, ZNF205, IDI1, ZNF696, RAD23A, MGAT4B, SLC4A4, KATNAL1, OSGEPL1, NOP16, HSPD1, MELK, PDK2, POPDC3, SIDT2, TEPSIN, C1orf216, ANKDD1B, HPSE, PNMA8A, SLC27A2, DBNL, ZBTB8B, BEND6, BPHL
